Gene set: kdm5a 17320163 mouse embryonic fibroblast mef lof mouse gpl1261 gse6945
Species: Mus musculus
Database: Enrichr library TF-LOF Expression from GEO
Study: GSE6945
Set type: genes differentially expressed after knockdown, knockout, mutation or overexpression of the named gene
Resource: http://www.ncbi.nlm.nih.gov/geo/

Up-regulated or higher (142):
1700110K17Rik 2410021H03Rik 4921517O11Rik 4922502N22Rik 4930435F05Rik 4931428A05Rik 4932430A15Rik 4933412L11Rik 4933424N20Rik 8430418B16Rik 9030607L02Rik 9430041P20Rik A130038J17Rik A530017D24Rik Acsl6 Actg2 AI662168 Aoah Aopep Ap1s2 Ap5s1 Apoc3 Arl5a Atp13a3 AU022255
B4galnt2 Bdp1 Brme1 Brpf3 C3ar1 C78452 Calb1 Camk4 Cbln1os Cd80 Cd93 Ceacam11 Cep192 Cep72 Cfap206 Cfap70 Cldn1 Clec4b1 Cnn1 Cnnm3 Crhr1 Crispld1 Csf3r Ctnna3 D16Ertd472e
D4Ertd571e D830016K09Rik Ddhd1 Ddx4 Dlk1 Dnah17 Dnaja4 Dnajb5 Dnajc16 Dpysl4 Erich6b F3 Fam184b Fam236f Gm1549 Gys2 Hook1 Ifi203 Ifi27l2b Il7 Ip6k1 Itga5 Itpkc Jak3 Kbtbd8
Kcnab1 Kcnc1 Kcnd2 Klk1b3 Krtap6-3 Lgals9 Lpp Lrba Lrrc71 Lrrc8e Lyst Lyzl4 Marco Mogat1 Mrpl34 Myh4 Nebl Nedd4l Nol4l Npas3 Nrk Nudt7 Oprk1 Per3 Pisd-ps3
Pkp1 Pkp2 Pla2r1 Pou3f3 Ppp1r36dn Pramel61 Rab30 Rab33a Rasgrp4 Rnmt Rufy2 Sh3rf1 Slc19a3 Slc47a1 Slc9a9 Spata17 Specc1 Spin2-ps2 Stoml1 Sugct Syn2 Tamalin Tap1 Tbx2 Tcp10c
Tes Tfpi Tfrc Tgm2 Ticrr Timd4 Tmem150cos Trappc12 Tspan2 Tyms Vps33b Vta1 Wdr12 Zdhhc14 Zfp319 Zfp518b Zscan4a

Down-regulated or lower (85):
Gm4850 9430013L14Rik Grb14 Pip4k2b Acp3 9130214F15Rik Kcnk13 Atat1 Pdx1 Gcat Nphp4 Plekha4 Agbl4 9330118I20Rik Dennd6a Tmem44 Dmac2 Spaca6 Zfp974 Ptprc Gm14290 Ecm2 Garin4 LOC100043315 Tsix
Abca13 Vmn2r-ps54 4930513N10Rik Farp1 2310001H17Rik Cops3 D7Ertd783e D7Ertd558e D11Ertd717e Serhl Rpp25 Insyn2b Prph Gsta3 Tra2b Fam107a D6Ertd47e 8430432A02Rik Ugt3a1 Per2 1700010B13Rik Nkx1-2 Afp THRC Slitrk3
Gm16499 6430605C03Rik Zfp747l1 Cep83os 1700084J12Rik Loxl2 D430020J02Rik Cx3cl1 Plekha6 Oas1c Btbd8 1810062G17Rik Cldnd2 Boll Rps10 Sp5 C76555 Defb19 Ola1 C1qtnf7 4930466F19Rik Pax3 Slc15a5 Ptprj 6230424C14Rik
C77631 C530020B09Rik E130110O22Rik Serpina3c Marveld2 Synj2 KRTAP16-6 Wwc1 AU022882 Taok3
